Organism: Homo sapiens
Source: Enrichr library RNAseq Automatic GEO Signatures Human
Set type: genes differentially expressed between conditions of a GEO RNA-seq study

Up-regulated or higher (250):
ABHD2, ACTB, ACTG1, ACTN4, ADGRF1, AGR2, AHNAK, ALCAM, ANKRD30A, ANLN, ANXA6, ARHGAP11A, ARHGAP11B, ARL6IP1, ASF1B, ASPM, ATOH8, ATP10A, ATP6V0D1, AURKA, AURKB, B4GALT5, BCAS1, BCL2L1, BCL6,
BICDL1, BMP4, BTG2, BUB1, C1GALT1C1, C1orf116, C1orf21, C6orf141, CACNG4, CALM3, CASP7, CBX7, CCN2, CCNE2, CCNF, CCNG2, CD24, CD36, CD59, CD9, CDC42BPA, CDC42EP3, CDCA8, CDK1, CDKN2C,
CENPE, CENPF, CENPI, CERT1, CIP2A, CIT, CKAP2, CLDN1, COL5A2, CORO2B, CRIM1, CXCL13, CYFIP2, CYP4Z1, DEK, DHCR24, DHFR, DKK1, DLGAP5, DMPK, DNAJA1, DOCK5, DYNLL1, DYNLL2, ECT2,
EDN1, EDN2, EFEMP1, EHD2, ELF3, EMP1, EMP2, ENC1, ERBB2, ERCC6L, ESPL1, EZR, FAM111B, FAM43A, FASN, FOXA1, GATA3, GLI3, GLUL, GPRC5A, GPSM2, GTSE1, H2AX, H2AZ2, HEG1,
HEXIM1, HJURP, HMGB2, HMGB3, HMMR, HNRNPA1, HNRNPA3, HSP90AA1, HSPA1A, HSPA1B, HSPA2, HSPA8, ID1, IQGAP3, JUN, KDM7A, KIF11, KIF14, KIF18B, KIF20A, KIF20B, KIFC1, KITLG, KLF4, KLF6,
KLHDC7A, KLK5, KNL1, KPNA2, KRT15, KRT23, KRT4, LAMB1, LDLRAD4, LIMA1, LIPH, LMNB1, LMO7, LNPK, LPCAT1, MARCKS, MCM4, MCM6, MEGF6, MGP, MIS18BP1, MKI67, MS4A7, MT1X, MT2A,
MUC1, MXD3, MYBL1, MYL12B, MYL6, MYO5C, NAPA, NBPF14, NCAPD2, NDE1, NEDD4L, NEK2, NHSL1, NR2F2, NUSAP1, OSR2, OTULINL, PABIR2, PDE8B, PERP, PFKFB3, PGM5, PIF1, PIM1, PIMREG,
PLEKHM1P1, PLK1, PLS3, PRC1, PREP, PREX1, PRPS1, PRSS23, PSCA, PTCHD1, PTPN14, PTTG1, RAB11A, RAB1B, RACGAP1, RBMX, RBPMS, RHOA, RHOB, RIN2, SACK1D, SAMD9, SCNN1A, SCRN2, SFPQ,
SGO2, SLC12A2, SLC22A23, SLC24A3, SLC2A12, SLC40A1, SMC4, SPINK5, SPTSSB, SRGAP2, SRSF2, STK39, STMN1, STOM, SYBU, TACC3, TBC1D2, TFRC, TGFB2, TGFBR3, THBS1, TK1, TMEM139, TMEM54, TMPRSS2,
TMT1A, TMTC1, TNFSF10, TNS4, TOP2A, TP53I11, TP53INP1, TPM4, TPX2, TRERF1, TRIM29, TRIM59, TROAP, TTK, TUBA1B, TUBB4B, TYMS, UGCG, UGDH, UHRF1, VEPH1, WWC3, YWHAH, ZFP36L2, ZWINT

Down-regulated or lower (250):
AARS1, ABCA12, ABCB6, ABCC2, ABCG1, ABLIM3, ACSL1, ADA, ADAM9, ADGRA2, ADGRG1, ADGRL2, ADM2, ALDH3B2, AP2S1, APEH, APEX1, ARHGAP26, ARHGEF2, ARK2C, ARRDC4, ASCC1, ASNS, ASPH, ASS1,
ATF3, ATF4, ATP2C2, BCL2L13, BEST1, BEX2, BOP1, C1QBP, CARS1, CASP14, CBS, CBX4, CCNB1IP1, CDH1, CDKN1A, CDSN, CEBPG, CHAC1, CHN2, CLCA2, CLGN, CLIP1, CNOT6LP1, COX7A2L, CPNE1,
CREG1, CYC1, DAP3, DDC, DDIT3, DDIT4, DDX21, DGAT2, DKC1, DNAJA3, DNAJC10, DTD1, DUSP6, EBNA1BP2, ECH1, EIF1, EIF2S2, EIF3J, EIF4EBP1, EOLA2, EPRS1, ERN1, ESYT1, ETV4, ETV5,
FAM120A, FARSB, FTH1, G6PD, GAB2, GADD45A, GAPDH, GARS1, GDF15, GFPT1, GHITM, GNL3, GPCPD1, GPT2, GRPEL2, GTPBP2, GTPBP4, HACD2, HAX1, HEPHL1, HERPUD1, HSPA5, HSPA9, HYOU1, IARS1,
ICOSLG, IDH1, IFRD1, IFRD2, IMPDH2, INKA2, IPO4, ISCU, KCMF1, KCNG1, KCNMA1, KEL, KIF21B, KNDC1, KRT81, KRT86, LAD1, LAMP3, LGALS12, LMO4, LONP1, LRPPRC, LRRC59, LRRC8D, MAK16,
MAL2, MAPK6, MARK1, MARS1, MCCC2, MCFD2, ME1, MIA2, MKNK2, MRPL37, MTHFD1L, MYBBP1A, MYC, MYO10, NAA10, NAMPT, NANOS1, NARS1, NARS2, NDUFAF2, NDUFB9, NECTIN1, NEDD4, NELFE, NFE2L1,
NIBAN1, NIFK, NME1, NOB1, NOC2L, NOLC1, NQO2, NUCB2, NUPR1, OLA1, PABPC1L, PCK2, PDCD11, PHGDH, PHKA2, PLD2, POPDC1, POPDC3, PRELID1, PRMT1, PSPH, PTP4A2, PTPDC1, PVR, PYCR1,
RAD23A, RAP1GAP2, RBCK1, RGS3, RNF152, RNF185, RNF187, RP5-1187M17.10, RPS2, RRP12, RSL1D1, S100A9, SARS1, SCD, SCN4A, SEL1L, SEPHS2, SESN2, SH3BP2, SHMT2, SLC13A3, SLC1A5, SLC31A1, SLC3A2, SLC4A8,
SLC6A9, SLC7A1, SLC7A11, SLC7A5, SLPI, SNHG32, SORD, SPARC, SPIRE1, SRM, SRP72, SRXN1, SSRP1, STC2, STK17B, STK40, SUSD2, TARS1, TATDN1, TBC1D16, TCEA1, TCIM, TGM1, TIMM44, TMEM123,
TMEM205, TNC, TNFRSF10B, TPD52L1, TRAP1, TRIB3, TRIM16, TRIM16L, TRPV6, TSEN15, TUFM, TXNIP, UNC5B, UQCC2, USP3, UTP4, VARS1, VAT1, VEGFA, WARS1, XPOT, YARS1, ZFAND1, ZNF598, ZNF770

Gene set: Sum52Pe Treated Pi3K-Mtor Inhibitors GSE123740 3
Study: GSE123740
